LJP005 MDAMB231 3H-NVP-AUY922-0.37
Homo sapiens, Enrichr library LINCS L1000 Chem Pert

Set type: genes differentially expressed after treatment with a drug or compound
Resource: https://clue.io/

Up-regulated or higher (33):
- ASCL1 (achaete-scute family bHLH transcription factor 1)
- LTF (lactotransferrin)
- STMN2 (stathmin 2)
- SUB1 (SUB1 regulator of transcription)
- NAT1 (N-acetyltransferase 1)
- HSPB1 (heat shock protein family B (small) member 1)
- HERPUD1 (homocysteine inducible ER protein with ubiquitin like domain 1)
- DNAJB1 (DnaJ heat shock protein family (Hsp40) member B1)
- RGS4 (regulator of G protein signaling 4)
- ALDH2 (aldehyde dehydrogenase 2 family member)
- ID2 (inhibitor of DNA binding 2)
- MSX1 (msh homeobox 1)
- DLK1 (delta like non-canonical Notch ligand 1)
- SNAP25 (synaptosome associated protein 25)
- HSPA8 (heat shock protein family A (Hsp70) member 8)
- CD24 (CD24 molecule)
- SFN (stratifin)
- GRIA2 (glutamate ionotropic receptor AMPA type subunit 2)
- FTH1 (ferritin heavy chain 1)
- HSPH1 (heat shock protein family H (Hsp110) member 1)
- SRRM2 (serine/arginine repetitive matrix 2)
- PENK (proenkephalin)
- CACYBP (calcyclin binding protein)
- HOXC6 (homeobox C6)
- FBXO11 (F-box protein 11)
- S100B (S100 calcium binding protein B)
- BAG3 (BAG cochaperone 3)
- ACSM3 (acyl-CoA synthetase medium chain family member 3)
- GPATCH8 (G-patch domain containing 8)
- TFAP2B (transcription factor AP-2 beta)
- MBP (myelin basic protein)
- HSPA6 (heat shock protein family A (Hsp70) member 6)
- GPM6B (glycoprotein M6B)

Down-regulated or lower (29):
- ALDH1A3 (aldehyde dehydrogenase 1 family member A3)
- BASP1 (brain abundant membrane attached signal protein 1)
- C1orf116 (chromosome 1 open reading frame 116)
- CD52 (CD52 molecule)
- CEACAM5 (CEA cell adhesion molecule 5)
- CEACAM6 (CEA cell adhesion molecule 6)
- COL6A3 (collagen type VI alpha 3 chain)
- COLEC12 (collectin subfamily member 12)
- CXADR (CXADR cell adhesion molecule)
- FOXD1 (forkhead box D1)
- FXYD3 (FXYD domain containing ion transport regulator 3)
- IER3 (immediate early response 3)
- JAG1 (jagged canonical Notch ligand 1)
- KLK10 (kallikrein related peptidase 10)
- NEAT1 (nuclear paraspeckle assembly transcript 1)
- NRP1 (neuropilin 1)
- PI3 (peptidase inhibitor 3)
- PLA2G2A (phospholipase A2 group IIA)
- PSPH (phosphoserine phosphatase)
- ROBO1 (roundabout guidance receptor 1)
- SPP1 (secreted phosphoprotein 1)
- TIPARP (TCDD inducible poly(ADP-ribose) polymerase)
- TKTL1 (transketolase like 1)
- TM4SF1 (transmembrane 4 L six family member 1)
- TMEM158 (transmembrane protein 158)
- TSPAN4 (tetraspanin 4)
- TSPAN8 (tetraspanin 8)
- VEGFA (vascular endothelial growth factor A)
- WEE1 (WEE1 G2 checkpoint kinase)
